Organism: Homo sapiens
Source: Enrichr library LINCS L1000 Chem Pert
Set type: genes differentially expressed after treatment with a drug or compound
Resource: https://clue.io/

Up-regulated or higher (89):
ADCY2, AHR, ALDH4A1, ALMS1, APOE, ARPC2, ATRX, AZGP1P1, BAX, BCL7C, BCR, BTF3P11, CA4, CAP2, CBLL1, CCHCR1, CDK10, CEP76, CFDP1, CLASP2, CNMD, COL1A1, COX8A, CPD, CRBN,
CROCC, CT62, CTSS, CYP2E1, DDIT4, DR1, ECEL1, EDA, ELP4, ERC2-IT1, FAM149B1, FFAR2, FOXC2, FRS2, GFI1, GNAI2, GTF3C1, GUCY1B1, HADH, HDAC6, HLF, HLTF, HSPA1L, HUNK, HUS1,
IGHM, IRS4, JPT2, KIAA0753, KIF1C, KLHL26, LMO4, NEUROG3, NPAT, NR0B1, NR0B2, ODR4, OGT, P4HA2, PACSIN3, PAX4, PCNX4, PLCE1, PLPBP, PNP, POLR1HASP, PRRC2C, PTBP2, PTK2B, RAD50,
SH3BP5, SPIDR, TAF1A, TALDO1, TANK, UBQLN2, UNC93B1, VIPAS39, ZNF839, ZNF84, ZNRF4, ZP2, ZRSR2, ZSCAN32

Down-regulated or lower (162):
CD8B, ETF1, NOTCH1, ADAR, ACO2, CPS1, LAGE3, ATF4, TSPAN3, ADH5, FUBP1, CENPN, ABCC3, NIBAN1, AKAP13, APRT, AP4S1, DNASE2, CCT8L2, CAPRIN1, ACTB, CHRNB1, CFLAR, ESRRA, CACNB1,
CRK, PARP2, DCK, ACTR5, KCND3, AP3S2, ENPP1, BABAM2, DDOST, CAPNS1, AAK1, GMNN, CDC14B, LAMA3, FMO2, ZDHHC6, WDR83OS, CCDC144A, DIDO1, KIF14, ADGRE3, GNB3, AHCYL2, ATP8B4, TRAM2,
METTL4, RRN3, EDNRB, CES3, LRRC15, EIF4G1, CALM1, ASB1, BCAR3, FLAD1, RAB31, CD47, CDKN1C, AURKA, GABBR1, ASGR2, BRCA2, EXOC2, SATB1, GINS2, CSGALNACT2, BCAT1, CLDN11, GRIP2, CDC14A,
ALDH3B1, DUSP3, CLN3, LOC100170939, LPCAT4, CHI3L1, TMCO1, GAD2, CD84, RPAP1, IL1R1, APOC4, KCTD5, EFHD1, ZMYM2, C14orf93, B3GALT1, CCDC33, DYNLL1, OXCT1, ATP6V1D, COPS8, IKBKE, PPIE, MAPKBP1,
FOLH1, STAT5B, ARTN, CENPA, ITGBL1, GABRG2, CDC123, DECR1, NENF, BMAL1, CAD, PGRMC1, PPAT, SMC4, ANKLE2, IPO9, CCZ1, EED, ALDH7A1, DEGS1, CDC16, PGM1, GPLD1, COL4A6, NR2E3,
TIMM17B, DAXX, AKTIP, AJAP1, LSR, CAPN3, GUCY1A2, GFI1B, XBP1, CDH18, DHX9, ARL1, ATP9A, H2AZ2, FERMT2, ERG, ELAVL4, C6orf62, RTL10, CCL18, CHL1, NOC2L, DUSP7, CRB1, ADCY1,
ZNF10, ALAD, LBR, NALF2, FXYD3, BCL6, PVR, CTAG2, WASF3, POP4, DSCC1, ADAM5

Set: CPC007 A549 24H-k784-3131-10.0
